Organism: Mus musculus
Source: Enrichr library RNAseq Automatic GEO Signatures Mouse
Set type: genes differentially expressed between conditions of a GEO RNA-seq study

Up-regulated or higher (250):
4930550C14Rik, Abca5, Actn1, Adamts8, Agpat3, Akr1c12, Akr1c14, Ankrd2, Ano5, Arhgap35, Arhgef5, Armcx1, Aspn, B3galt1, Bace2, BC034090, Bcar1, Bend7, Bgn, Blnk, Boc, Bok, Cald1, Cap2, Ccdc149,
Ccdc184, Ccser2, Cd248, Cd79b, Cd81, Cdc42ep1, Cdc42ep5, Cdh4, Chst7, Chsy3, Cldn10, Cnbp, Col4a5, Coxfa4l2, Crhr1, Crim1, Csgalnact1, Cttn, Cttnbp2, Cyp2j6, Cyyr1, Dcbld2, Dmd, Dtna, Dynll2,
Eef1b2, Efhd1, Efna1, Efs, Egflam, Elp3, Emcn, Epas1, Erbb2, Eva1a, Exoc3l2, Fam110d, Fam181b, Fat4, Fgd5, Fhod3, Fkbp14, Fndc4, Foxs1, Frem2, Fstl1, Fzd3, Fzd8, Galnt18, Gata6,
Gimap6, Gli3, Gm10275, Gm8213, Gnai1, Gpr176, Gpx7, Grb10, Grin2c, Heg1, Heph, Hesx1, Hey1, Hmgn1, Hoxb7, Hoxd8, Hspa12b, Hspg2, Hunk, Ighm, Iglc2, Insyn1, Irf4, Itga6, Itga7,
Itih3, Jade1, Jade2, Jph2, Kank1, Klhl4, Lama4, Lamc3, Ldb2, Lmcd1, Lmod1, Lpin3, Lratd1, Lrfn3, Mal, Mast4, Mdfi, Mecom, Mfhas1, Mid2, Mmp15, Mpdz, Mrgprf, Msh2, Myo10,
Ndn, Nedd4, Net1, Nhs, Nipal4, Nkx2-5, Nol8, Nr2f1, Nr5a1, Ntn1, Otud7b, Paip2b, Pak3, Papln, Pard3, Parp1, Pawr, Pcdh1, Pcdhb16, Pcdhga10, Pcdhga6, Peg12, Pknox2, Plcb4, Popdc1,
Pou2af1, Pou2af3, Ppfia2, Ppm1f, Ppp1r14a, Ppp1r16b, Prex2, Prkd1, Prox1, Prps2, Prr5, Prrx2, Ptk7, Ptpn21, Ptprm, Tns1, Rasd1, Rasl10a, Rbfox2, Rbfox3, Robo4, Ror2, Ror1, Rpl12, Rpl22l1, Rpl23,
Rpl39, Rpl39-ps1, Rplp1, Rps12-ps3, Rps14, Rps15a, Rps17, Rps20, Rps21, Ryk, S100a16, S1pr1, Sardh, Serpinb6a, Sgcd, Sh3gl3, Shc2, Shisa8, Slc16a1, Slc2a13, Slc40a1, Slco2a1, Slit3, Smarca1, Snai1,
Snx25, Sorbs2, Sparc, Srgap1, St6galnac3, Star, Strbp, Styxl2, Sync, Tbx2, Tbx3, Tcaf2, Tcf12, Tcf23, Tgfb2, Thap12, Timp3, Tmem100, Tmem200a, Tmem45a, Tpm1, Trim35, Trim59, Trp53i11, Trpc3,
Trpc6, Trpv3, Tsc22d1, Tspan12, Tspan3, Tsr1, Ttll7, Tulp3, Unc45b, Ush1g, Vash2, Vcam1, Vldlr, Wnt10a, Wtip, Xrcc5, Zbtb7c, Zfp13, Zfp251, Zfp423, Zfp462, Zfp507, Zfp618, Zfpm2

Down-regulated or lower (250):
Aatk, Abcd1, AC182748.2, Acap3, Acer3, Adgrb1, Adgre5, Adora3, Adss1, Aifm2, Alpk1, Ap3d1, Apba1, Apbb1ip, Apobr, Arhgef10, Arhgef37, Arpc1b, Atg9a, Atp11a, Atp1a3, Atp6ap1, BC028528, BC037034, Brpf1,
C130050O18Rik, C1galt1c1, C1rl, Cabp4, Card19, Card9, Cbfa2t3, Ccdc102a, Ccdc97, Cd244a, Celsr3, Cfap410, Cln3, Coro1b, Coro7, Crlf2, Csf2ra, Csf2rb, Csf2rb2, Ctbs, Ctdsp1, Ctns, Ctsa, Cyb5r1, Cyrib,
Cysltr1, Cyth4, Dglucy, Dhx38, Dnase1l1, Dnm2, Dpep2, Ebi3, Egfl8, Ehbp1l1, Lbp, Elmo2, Emilin2, Emp3, Erlin1, Exoc1, Fam222b, Fbh1, Fbxl2, Fbxw17, Fcgr2b, Fes, Fgd4, Fgr, Fkbp15,
Flii, Flot1, Flot2, Fyb1, Gal3st4, Gas7, Gga1, Ggct, Gm10382, Gm12424, Gm13081, GM14548, Gm17334, GM42641, Gm5150, Gpr108, Gpr15, Grina, Grk4, Gsap, H2-DMb1, Hoxb4, Hsd17b11, Hsd3b7, Htr7,
Ifitm6, Ifngr2, Igsf6, Ikbke, Il6ra, Inpp5j, Iqsec2, Irak4, Itgal, Kcnh7, Kdm6b, Krt80, Ldlrad3, Leng9, Lilra6, Lmo4, Lsr, Ltb4r1, Lyz2, Map3k11, Map3k15, Mapk7, Mboat7, Mcemp1, Mcub,
Med15, Mefv, Milr1, Mknk1, Mocs1, Mroh1, Mvd, Naa60, Naaa, Nadk, Naga, Nagpa, Naip5, Naip6, Ncf2, Ncf4, Ndst2, Necap1, Nfam1, Nhsl2, Nlrc4, Nlrp1a, Nlrp1b, Nlrx1, Ocstamp,
Orai1, Otulinl, Pacs2, Padi4, Pi16, Pik3r6, Pilra, Pilrb1, Pilrb2, Pira1, Pira13, Pirb, Pisd, Pitpna, Pitpnm1, Pla2g3, Plcb1, Plcb3, Pld2, Pld4, Plscr3, Pot1b, Ppard, Ppef2, Ppp1r12c,
Ppp1r21, Ppp1r9b, Ppp2r5a, Pram1, Prkcd, Prkx, Psenen-ps, Pstpip2, Ptpre, Ptpro, Rab36, Rab3d, Rara, Rasgrp4, Relt, Rnase2b, Rnf130, Rnf217, RP24-176A1.3, Sbno2, Scand1, Scnn1a, Sectm1a, Sfxn5, Sh3bp1,
Sidt2, Sipa1l3, Sirpb1a, Sirpd, Sirt2, Skap2, Slc12a9, Slc25a45, Slc26a6, Slc36a1, Slc49a3, Slc52a3, Smpdl3b, Snx20, Spi1, Spint1, Sqor, Ssh3, Stx3, Stxbp2, Synj1, Tcirg1, Tfe3, Tgfb1, Ticam2,
Tifa, Tifab, Tln1, Tm6sf1, Tmem131, Tmem185b, Tom1, Tppp3, Trim16, Trio, Tyk2, Ugt1a7c, Vill, Vps51, Vps9d1, Was, Zbtb34, Zbtb7b, Zdhhc9, Zfp276, Zfp384, Zfp385a, Zfp710, Zfp971, Zfp992

Gene list: Suppressive Stimulatory Processes Decisions GSE107880 1
Study: GSE107880
